# Fluvastatin-5 mg/kg in Corn Oil-Rat-Liver-5d

Organism: Rattus norvegicus
Source: Enrichr library DrugMatrix
Set type: genes differentially expressed in rat or human cells and tissues after a compound
Resource: https://ntp.niehs.nih.gov/drugmatrix/

Up-regulated or higher (292):
Aacs, Abcb11, Acaa2, Acly, Acsl3, Acsm2, Acss2, Acta2, Ak3, Akr1a1, Akr1d1, Alb, Aldh3a2, Amfr, Anpep, Apoa1, Apoa2, Apoa5, Apoe, Araf, Asgr2, Tat, Atp1b1, Atp5pb, Atp6ap2,
Atp6v1f, Baat, Brd2, Bri3, Btf3, Btg2, Bzw1, C4bpa, Ca3, Calm2, Calm3, Canx, Cavin3, Cd63, Cdc42, Cdh1, Cdh17, Cdv3l1, Chmp5, Churc1, Cideb, Cisd1, Col18a1, Col4a1, Commd6,
Comp, Comtd1, Cope, Cops9, Copz1, Cox7a2l, Cp, Cpt1a, Csrp1, Cstb, Cth, Ctsl, Cxcl10, Cxcl9, Cxxc5, Cyb5a, Cyb5b, Cycs, Cyp1a2, Cyp3a18, Cyp51, Dctpp1, Ddx6, Dennd5a, Dexi,
Dhdds, Dmac1, Dpys, Dram2, Dsp, Dstn, Ebp, Ebpl, Echdc1, Eef1b2, Egln1, Eif2ak4, Emc3, Enpp2, Epcam, Ephx1, Ets2, F5, Fabp2, Fabp7, Fads1, Fads2, Farsb, Fasn, Fcf1,
Fdft1, Fetub, Fmo5, G6pc1, Gadd45gip1, Gc, Gda, Gnb1, Gng13, Gnpnat1, Gpnmb, Gsr, Gsta3, Guk1, Hacl1, Hadh, Hao2, Hcfc1r1, Herpud1, Hmgcr, Hmgcs1, Hmgn1, Hmgn3, Hnrnpk, Hsd17b7,
HSD3B, Hspb8, Hspe1, Ibsp, Icam1, Idi1, Ifrd1, Insig2, Ipo7, Isca2, Isyna1, Itih3, Jun, Kiaa1191, Klf6, Pnp, Lactb2, Lamp1, Lamp2, Lamtor1, Larp4b, LOC120101643, LOC120102456, LOC366772, Lrp11,
Lsr, Lss, Manf, Map2k5, Map3k12, Mbl1, Me1, Mfsd2a, Micos10, Mpc1, Mpnd, Mrpl16, Mrpl17, Mrpl18, Mrps25, Mrps7, Msmo1, Mst1, Mtus1, Mvd, Mvk, Myadm, Myh9, Ndufa5, Ndufb8,
Nfe2, Nfe2l2, Ninj1, Nit1, Nme2, Npc2, Npm1, Nr0b2, Nsdhl, Nt5e, Nubp1, Orm1, P2ry2, Palmd, Pawr, Pck1, Pdia5, Pdpk1, Pfdn1, Pfdn5, Pgk1, Phlda3, Pigr, Pip4p1, Plg,
Plin3, Plpp2, Pmvk, Pnpla2, Pnrc1, Pole4, Ppdpf, Ppp2ca, Ppp2r1b, Prelid1, Psma4, Psma5, Psma6, Psmb10, Psmb9, Psme1, Psme2, Pxmp4, Rab11a, Rad23b, Rarres2, Rdh11, Reep6, Rexo2, RGD1561181,
RGD1565157, Rhoc, Rpl12, Rpl23, Rpl39, Rps10, Rps15, Rps17, Rps19, Rps20, Rps3a, Rps6, Rraga, Rras, RT1-Da, Sar1b, Sc5d, Scp2, Sdhb, Sec11a, Sec22b, Secisbp2l, Selenop, Sert1, Sft2d1,
Slc22a18, Slc25a25, Smad5, Smagp, Spp2, Sqle, Stap2, Stard10, Sub1, Sult1e1, Sumo3, Taldo1, Tars1, Tbca, Tcea3, Tceal9, Tm4sf4, Tmem14c, Tmem254, Tmem256, Tmem97, Tmt1a, Tnfrsf12a, Tprg1l, Tpt1,
Tram1, Trap1, Trappc6a, Tubb4b, Tyrobp, Ube2b, Ube2l6, Ube2v2, Ubxn6, Unkl, Usp18, Vdac2, Vkorc1, Vmp1, Vps29, Wbp1l, Zfp36l1

Down-regulated or lower (308):
Nrep, Hnrnpm, Serpina11, Prph, Ang, Urod, Uqcrc2, Prkd3, Mdh2, Haao, Tsku, Acaa1b, Fcgrt, Pxmp2, Flna, Hsd17b6, Enpp3, Mtarc2, Mmp14, Sod2, Cfi, Mif, Fahd2a, Emc10, Acox1,
Arf5, Glyatl2, Vps51, Ssr3, Akr1c14, Pgap6, Kcna2, Mpst, Mrps5, Coq3, Tst, Lypla1, Pfkfb1, Rpl6, Mgst1, Anxa1, Aif1, Fos, Rps7-ps20, Hp, Pon1, C3, Etfb, Selenof, Nr1h4,
Crem, C18h18orf32, Os9, Hspa8, Bckdhb, Atp5mc2, Qprt, Gnmt, Dio1, Timm10, Tle5, St3gal6, Marchf6, Rps8, Rbm25l1, Cyp2c11, Gars1, Xpo7, Ndufa3, Cyp7a1, Mtor, Pdia4, Ugt2b15, Pgam1, Slc16a1,
Nlgn2, Cyp2f4, Sds, Prdx2, Derl1, Tmem176a, Upb1, Mrps35, Aspg, Ftcd, Rack1, Apoc1, Arg1, Memo1, Kynu, Uqcrh, Retsat, Ddc, Bud31, Acy1, Naxd, Atp5f1c, Fbp1, Atp5mc3, Psmb3,
Ugp2, Krcc1, Decr1, Akr7a3, Alas2, Tmem205, Ahcy, Plrg1, Bet1, Ier2, Ppp4r3a, Txn1, Ubqln1, Ssx2ip, Atp5mc1, Ccdc47, Cdo1, Mrfap1, Pecr, C4bpb, Ndufv2, Prdx4, Shmt2, Gsta2, Acat1,
Agpat2, Itih4, Alad, Myd88, Rpl32, Plcg1, Inhbe, Rpl35a, Uqcc2, Asic3, Cyp2e1, Tnfaip1, Sephs2, LOC302085, Sdc2, Polg2, Dcxr, Ces1e, Aldh6a1, G0s2, Cops4, Psmc2, Rnf10, Prg2, Tnfsf12,
Dhtkd1, Ces1c, Chpt1, Ghdc, Sult1a1, Cyp2a2, Prdx1, Gucy1b2, Swi5, Hal, Cyp2c6, Pabir1, Fah, Slco1a1, Gls2, Kdelr2, Nit2, Fgb, Glul, Psmd11, Gckr, Vtn, Sod1, Tspan12, Copb2,
Washc3, Ppif, Psmc1, Cox7b, Tmcc2, Nedd8, Hsd17b10, Dynll1, Tfam, Nupr1, Serpina3c, Cxcl12, Cd302, Rnase4, Timm23, Erlin1, Acads, Ehhadh, C9, Copa, Azgp1, Nr1h3, Mat1a, Rpsa, Atp5f1a,
Prodh2, Tcp1, Furin, Ccdc126, Mrpl15, Sparc, Aifm1, Pmpca, Cyp17a1, Lman1, Gk, Tmem150a, Dao, Glod5, Rbp1, Gmppa, Ppa1, RGD1565889, Tpsb2, Avpr1a, RGD1564906, Cyp2c22, Dgat2, Arcn1, Mrps33,
Tmed9, Rpl10, Cops6, Slc25a3, Slc10a1, Cdc50a, Acp2, Tfrc, Dpyd, Pop7, S100a9, Dhrs1, Echs1, Gclc, Wdr83os, Hmga2, Fcna, Gldc, Fbxw5, Gck, Adtrp, Echdc2, Hprt1, Cyp4f6, Trnt1,
Uso1, Slc37a4, Bkgd, Esd, Acadl, Adora3, Cyp3a23-3a1, Abcb6, Popdc2, Slc22a7, Ptgis, Nqo1, Slc27a2, Pccb, Adhfe1, Cox5a, Maob, A2m, Gstt3, Psmg1, Serpina3n, Cbs, Psmb4, Cib2, Slpi,
Csad, Spcs3, Tacr1, Rab38, Mocs1, Wfdc2, Pts, Agxt2, Napa, Cd14, Adh1c, Srd5a1, Rbm8a, Slco2b1, Apcs, Ca5a, Serpina3m, Rida, As3mt, Abcc6, Cpt2, Khk, Otc, Dhrs3, Stac3,
Creld2, Acox2, Hrg, Mgat1, Sult2a1, Atf3, Fh, Serp1
